Screen: Increased/decreased protein abundance (TDH1 (YJL052W)) in BY4741
Species: Saccharomyces cerevisiae
Database: BioGRID ORCS
Description: Authors screened for genes whose perturbation by a cytosine base editor resulted in modified abundance of a GFP tagged reporter protein (TDH1 (YJL052W))|Authors used FACS to isolate cell populations which very high or very low GFP.|Genes with a significant  negative logfold change show high abundance in low GFP populations compared to high GFP populations suggesting perturbation of the gene results in decreased abundance of the tagged gene.|Genes with a signigicant positive logfold change show high abundance in high GFP populations compared to low GFP populations suggesting perturbation of the hit gene results in increased abundance of the  tagged gene.
Cells: BY4741 (Saccharomyces cerevisiae)
Setup: Timecourse, 9 Hours
Phenotype: protein/peptide accumulation
Library: Yeast Editing Library (Kruglyak, 2022) (Cytosine Base Editing-Mediated Gene Perturbation, perturbation, BE3)
Format: Pool, phenotype screen
Genes scored: 4483
Analysis: Log2 Fold Change (L2FC)
Hit criterion: Score.2 (q-Value) < 0.05
Study: Schubert OT (2022), PMID 36326816

Hits (91):
- IRA2 (Ras GTPase activating protein IRA2): Log2FC -1.41
- GCN5 (histone acetyltransferase GCN5): Log2FC -1.3
- SNF6 (Snf6p): Log2FC -1.27
- REB1 (DNA-binding protein REB1): Log2FC -1.12
- RGR1 (Rgr1p): Log2FC -1.02
- IRA1 (GTPase-activating protein IRA1): Log2FC -0.99
- SET1 (histone methyltransferase SET1): Log2FC -0.97
- ALY2 (Aly2p): Log2FC -0.92
- ADA2 (chromatin-binding transcription regulator ADA2): Log2FC -0.9
- WHI2 (Whi2p): Log2FC -0.89
- RPB2 (DNA-directed RNA polymerase II core subunit RPB2): Log2FC -0.86
- TDA6 (Tda6p): Log2FC -0.77
- YBP2 (Ybp2p): Log2FC -0.76
- CBF5 (pseudouridine synthase CBF5): Log2FC -0.74
- EDS1 (Eds1p): Log2FC -0.73
- NOP58 (RNA-processing protein NOP58): Log2FC -0.72
- MIT1 (Mit1p): Log2FC -0.7
- MED7 (mediator complex subunit MED7): Log2FC -0.68
- RPC11 (DNA-directed RNA polymerase III core subunit RPC11): Log2FC -0.66
- JHD2 (histone demethylase): Log2FC 0.54
- AMD1 (AMP deaminase): Log2FC 0.76
- HEM3 (hydroxymethylbilane synthase): Log2FC 0.85
- CDC25 (Ras family guanine nucleotide exchange factor CDC25): Log2FC 0.85
- BUR6 (negative cofactor 2 transcription regulator complex subunit BUR6): Log2FC 0.87
- PDC2 (Pdc2p): Log2FC 0.88
- ATM1 (ATP-binding cassette Fe/S cluster precursor transporter ATM1): Log2FC 0.9
- TRR1 (thioredoxin-disulfide reductase TRR1): Log2FC 0.96
- ERG20 (bifunctional (2E,6E)-farnesyl diphosphate synthase/dimethylallyltranstransferase): Log2FC 0.96
- ARO1 (pentafunctional protein ARO1p): Log2FC 1
- ARO2 (bifunctional chorismate synthase/riboflavin reductase): Log2FC 1
- MKS1 (Mks1p): Log2FC 1.02
- RFC4 (replication factor C subunit 4): Log2FC 1.02
- MDS3 (Mds3p): Log2FC 1.03
- RCO1 (Rco1p): Log2FC 1.04
- MRPS18 (mitochondrial 37S ribosomal protein uS11m MRPS18): Log2FC 1.05
- YJU2 (mRNA splicing protein YJU2): Log2FC 1.07
- SET2 (histone methyltransferase SET2): Log2FC 1.08
- TKL1 (transketolase TKL1): Log2FC 1.11
- CAB1 (pantothenate kinase): Log2FC 1.12
- STB5 (Stb5p): Log2FC 1.12
- GCD1 (translation initiation factor eIF2B subunit gamma): Log2FC 1.12
- SAH1 (adenosylhomocysteinase): Log2FC 1.14
- PPR1 (Ppr1p): Log2FC 1.14
- YLR278C (uncharacterized protein): Log2FC 1.14
- ADH1 (alcohol dehydrogenase ADH1): Log2FC 1.14
- DCK1 (guanine nucleotide exchange factor DCK1): Log2FC 1.16
- INO80 (chromatin-remodeling ATPase INO80): Log2FC 1.19
- SEC18 (AAA family ATPase SEC18): Log2FC 1.2
- RIB1 (GTP cyclohydrolase II): Log2FC 1.21
- HDA2 (Hda2p): Log2FC 1.22
- ADH2 (alcohol dehydrogenase ADH2): Log2FC 1.24
- TSR1 (small subunit rRNA maturation protein TSR1): Log2FC 1.26
- MOT1 (DNA-binding ATPase): Log2FC 1.31
- ADK1 (adenylate kinase ADK1): Log2FC 1.32
- URA1 (dihydroorotate dehydrogenase): Log2FC 1.34
- CAB2 (phosphopantothenate--cysteine ligase CAB2): Log2FC 1.35
- THO2 (Tho2p): Log2FC 1.37
- CYC8 (transcription regulator CYC8): Log2FC 1.39
- GPI10 (putative glycosylphosphatidylinositol-alpha 1,2 mannosyltransferase): Log2FC 1.39
- LMO1 (Lmo1p): Log2FC 1.43
- RAS2 (Ras family GTPase RAS2): Log2FC 1.43
- TPS2 (trehalose-phosphatase TPS2): Log2FC 1.44
- NMT1 (glycylpeptide N-tetradecanoyltransferase NMT1): Log2FC 1.49
- ARP5 (actin-related protein ARP5): Log2FC 1.49
- SAC3 (Sac3p): Log2FC 1.57
- PFK2 (6-phosphofructokinase subunit beta): Log2FC 1.58
- CYR1 (adenylate cyclase): Log2FC 1.62
- ILV3 (dihydroxy-acid dehydratase ILV3): Log2FC 1.64
- RIB4 (lumazine synthase RIB4): Log2FC 1.7
- NUT2 (mediator complex subunit NUT2): Log2FC 1.7
- RSC2 (Rsc2p): Log2FC 1.71
- RIB5 (riboflavin synthase): Log2FC 1.73
- RSC3 (Rsc3p): Log2FC 1.78
- RVB2 (RuvB family ATP-dependent DNA helicase reptin): Log2FC 1.8
- SSN3 (cyclin-dependent serine/threonine protein kinase SSN3): Log2FC 1.81
- GPP1 (glycerol-1-phosphatase GPP1): Log2FC 1.85
- FBA1 (fructose-bisphosphate aldolase FBA1): Log2FC 1.87
- ARP4 (Arp4p): Log2FC 1.88
- STH1 (RSC chromatin remodeling complex ATPase subunit STH1): Log2FC 1.9
- ADE13 (adenylosuccinase ADE13): Log2FC 2
- SOK2 (Sok2p): Log2FC 2.02
- ARP8 (Arp8p): Log2FC 2.04
- SRB8 (Srb8p): Log2FC 2.05
- RIB3 (3,4-dihydroxy-2-butanone-4-phosphate synthase RIB3): Log2FC 2.05
- GCR1 (transcription regulator GCR1): Log2FC 2.41
- DEF1 (DNA damage-responsive RNA polymerase-degradation factor DEF1): Log2FC 2.62
- SPT10 (Spt10p): Log2FC 2.65
- URA4 (dihydroorotase): Log2FC 2.7
- GPM1 (phosphoglycerate mutase GPM1): Log2FC 3.1
- CDC19 (pyruvate kinase CDC19): Log2FC 3.11
- QNS1 (glutamine-dependent NAD(+) synthetase): Log2FC 3.72
